# Berbamine (dihydrochloride)_J82

Organism: Homo sapiens
Source: Harmonizome dataset Tahoe Therapeutics Tahoe 100M Perturbation Atlas
Set type: drug perturbation
Association: gene-drug perturbation associations by differential expression of gene following drug perturbation
Measurement: gene expression by RNA-seq

Berbamine (dihydrochloride) perturbation in J82 cell line (Tahoe Therapeutics)

Increased expression (100):
TRIO, PLOD2, HSP90AB1, GBE1, ABCA1, HSP90AA1, NAV2, LDHA, UBA6, FNDC3B, SLC2A3, TPM3, DLG1, MMP12, MYH9, PLIN2, PKM, MYOF, DTNA, FN1, IGFBP3, RUNX1, MSN, VEGFA, ATXN1,
ENO1, AKAP12, RND3, PLEC, EIF4G1, KDM2A, PDE10A, UAP1, SPTBN1, AFAP1, CTNNA1, DST, ASPH, EGFR, PCBP2, HPS3, MCL1, FRMD6, YEATS2, SOD2, PPP1R15A, POTEF, EIF4G2, ERRFI1, HSP90B1,
STC2, ANXA1, NPM1, SPOCK1, TNIK, RPL3, KMT2E, PFKP, APLP2, ANO6, ADAM9, LIMCH1, SQSTM1, HNRNPA2B1, CRIM1, ZEB2, PDIA3, CENPF, SEMA5A, MIDEAS, GPRC5A, ZNF292, UACA, TOX, AFF1,
BCAT1, AGAP1, PTPRM, SDK1, KLF7, B2M, ZHX2, FNIP1, GALNT18, KMT2C, NDRG1, ESYT2, YBX1, ARRDC3, RAI1, MYO1B, ITPR1, KDM6A, SHB, HYOU1, KTN1, PIAS2, FHIT, PLK2, DYNC1H1

Decreased expression (100):
MT2A, HLA-B, MT1X, SERPINE1, GAPDH, FTL, EXT1, TMSB10, HSPA5, CD44, TPT1, FTH1, HLA-C, PHLDB2, SMURF2, RPL35A, MARCKS, GLIS3, CAVIN1, DEK, PTMA, BASP1, OSMR, RPLP2, ACTG1,
KPNB1, GNAS, LOC112694756, RPL37, IFITM3, WSB1, S100A10, RBMS3, STAU1, NUCKS1, GNB1, HMGB1, NAMPT, YWHAB, PGK1, RAB2A, EIF4A1, RPS6, RPL12, MYL12B, RPS19, HLA-A, TUBB, ARFGEF2, CTSD,
RPS21, EIF1, SEC61A1, PRRC2B, RRBP1, RPL34, KHDRBS1, RBM25, ARL6IP1, DCBLD2, RALY, RPL26, CELF1, RPLP1, PRRC2C, F3, RAD21, SF3B2, ERBIN, RPL31, GOLGA4, ANKRD10, CD59, RAP1B, MARCHF6,
LOX, TMEM263, ANKLE2, RPS13, GNAI2, TAF1D, ARF1, DDX5, CXCL8, RPL35, UGGT2, S100A6, IER3, EIF5B, AHNAK, SERF2, PTPRF, IFI6, VDAC1, EIF4G3, NALF1, RAB7A, RPS24, TRIM56, SMC5
